Organism: Homo sapiens
Source: Harmonizome dataset Tahoe Therapeutics Tahoe 100M Perturbation Atlas
Set type: drug perturbation
Association: gene-drug perturbation associations by differential expression of gene following drug perturbation
Measurement: gene expression by RNA-seq

Increased expression (100):
- MTSS1 (MTSS I-BAR domain containing 1)
- LMO7 (LIM domain 7)
- MYOF (myoferlin)
- TRIO (trio Rho guanine nucleotide exchange factor)
- NFATC2 (nuclear factor of activated T cells 2)
- KCNMA1 (potassium calcium-activated channel subfamily M alpha 1)
- NDRG1 (N-myc downstream regulated 1)
- CD55 (CD55 molecule (Cromer blood group))
- MEF2A (myocyte enhancer factor 2A)
- CD44 (CD44 molecule (IN blood group))
- RAI14 (retinoic acid induced 14)
- NAV2 (neuron navigator 2)
- SLC5A3 (solute carrier family 5 member 3)
- PODXL (podocalyxin like)
- PDE4D (phosphodiesterase 4D)
- IL1RAPL1 (interleukin 1 receptor accessory protein like 1)
- PALM2AKAP2 (PALM2 and AKAP2 fusion)
- ST3GAL6 (ST3 beta-galactoside alpha-2,3-sialyltransferase 6)
- ESYT2 (extended synaptotagmin 2)
- SLC35F3 (solute carrier family 35 member F3)
- GRB10 (growth factor receptor bound protein 10)
- MBNL2 (muscleblind like splicing regulator 2)
- HIVEP3 (HIVEP zinc finger 3)
- PTK2 (protein tyrosine kinase 2)
- PLEC (plectin)
- MACF1 (microtubule actin crosslinking factor 1)
- ANXA1 (annexin A1)
- DOK5 (docking protein 5)
- SMAD3 (SMAD family member 3)
- RICTOR (RPTOR independent companion of MTOR complex 2)
- ABTB2 (ankyrin repeat and BTB domain containing 2)
- MBNL1 (muscleblind like splicing regulator 1)
- HIVEP2 (HIVEP zinc finger 2)
- JMJD1C (jumonji domain containing 1C)
- EMP1 (epithelial membrane protein 1)
- AKAP13 (A-kinase anchoring protein 13)
- PSD3 (pleckstrin and Sec7 domain containing 3)
- ASAP1 (ArfGAP with SH3 domain, ankyrin repeat and PH domain 1)
- ABI3BP (ABI family member 3 binding protein)
- BLCAP (BLCAP apoptosis inducing factor)
- FNDC3B (fibronectin type III domain containing 3B)
- AHNAK (AHNAK nucleoprotein)
- NRIP1 (nuclear receptor interacting protein 1)
- KIAA1217 (KIAA1217)
- RFX2 (regulatory factor X2)
- CAMK2D (calcium/calmodulin dependent protein kinase II delta)
- TGM2 (transglutaminase 2)
- SULF2 (sulfatase 2)
- FNIP1 (folliculin interacting protein 1)
- SH3PXD2A (SH3 and PX domains 2A)
- KLF5 (KLF transcription factor 5)
- CELSR1 (cadherin EGF LAG seven-pass G-type receptor 1)
- RABGAP1L (RAB GTPase activating protein 1 like)
- EXT1 (exostosin glycosyltransferase 1)
- BHLHE40 (basic helix-loop-helix family member e40)
- ABL2 (ABL proto-oncogene 2, non-receptor tyrosine kinase)
- RERE (arginine-glutamic acid dipeptide repeats)
- EZR (ezrin)
- FAM107B (family with sequence similarity 107 member B)
- ZEB1 (zinc finger E-box binding homeobox 1)
- HIVEP1 (HIVEP zinc finger 1)
- ANO6 (anoctamin 6)
- ARRDC3 (arrestin domain containing 3)
- PDLIM5 (PDZ and LIM domain 5)
- GBE1 (1,4-alpha-glucan branching enzyme 1)
- PGK1 (phosphoglycerate kinase 1)
- LRRFIP1 (LRR binding FLII interacting protein 1)
- RPS6KA3 (ribosomal protein S6 kinase A3)
- PPARG (peroxisome proliferator activated receptor gamma)
- SLCO4A1 (solute carrier organic anion transporter family member 4A1)
- SMG1 (SMG1 nonsense mediated mRNA decay associated PI3K related kinase)
- CSMD2 (CUB and Sushi multiple domains 2)
- ARHGAP21 (Rho GTPase activating protein 21)
- HSPA8 (heat shock protein family A (Hsp70) member 8)
- ADAMTS16 (ADAM metallopeptidase with thrombospondin type 1 motif 16)
- LYST (lysosomal trafficking regulator)
- EEF1A1 (eukaryotic translation elongation factor 1 alpha 1)
- CDK6 (cyclin dependent kinase 6)
- RNF217 (ring finger protein 217)
- ANKRD28 (ankyrin repeat domain 28)
- MEGF6 (multiple EGF like domains 6)
- HERC4 (HECT and RLD domain containing E3 ubiquitin protein ligase 4)
- RALY (RALY heterogeneous nuclear ribonucleoprotein)
- DENND1A (DENN domain containing 1A)
- ZSWIM6 (zinc finger SWIM-type containing 6)
- WHRN (whirlin)
- HMGA2 (high mobility group AT-hook 2)
- KIF16B (kinesin family member 16B)
- SLC2A1 (solute carrier family 2 member 1)
- RNASE12 (ribonuclease A family member 12 (inactive))
- DYRK1A (dual specificity tyrosine phosphorylation regulated kinase 1A)
- KIAA1671 (KIAA1671)
- TMEM65 (transmembrane protein 65)
- ERRFI1 (ERBB receptor feedback inhibitor 1)
- PICALM (phosphatidylinositol binding clathrin assembly protein)
- CDH11 (cadherin 11)
- ATP9A (ATPase phospholipid transporting 9A)
- BACE2 (beta-secretase 2)
- ERO1A (endoplasmic reticulum oxidoreductase 1 alpha)
- CDKN2A (cyclin dependent kinase inhibitor 2A)

Decreased expression (100):
- GAPDH (glyceraldehyde-3-phosphate dehydrogenase)
- CLU (clusterin)
- B2M (beta-2-microglobulin)
- POTEF (POTE ankyrin domain family member F)
- MT2A (metallothionein 2A)
- IFITM1 (interferon induced transmembrane protein 1)
- RPS6 (ribosomal protein S6)
- IFITM3 (interferon induced transmembrane protein 3)
- TMSB10 (thymosin beta 10)
- PTMA (prothymosin alpha)
- FTL (ferritin light chain)
- RPS21 (ribosomal protein S21)
- ENO1 (enolase 1)
- S100A10 (S100 calcium binding protein A10)
- RPS19 (ribosomal protein S19)
- IFI6 (interferon alpha inducible protein 6)
- RPS8 (ribosomal protein S8)
- BCL2L1 (BCL2 like 1)
- TOP2A (DNA topoisomerase II alpha)
- HSP90B1 (heat shock protein 90 beta family member 1)
- SULF1 (sulfatase 1)
- RPLP2 (ribosomal protein lateral stalk subunit P2)
- KRT17 (keratin 17)
- MKI67 (marker of proliferation Ki-67)
- RPLP1 (ribosomal protein lateral stalk subunit P1)
- S100A9 (S100 calcium binding protein A9)
- CENPF (centromere protein F)
- HLA-B (major histocompatibility complex, class I, B)
- PLAT (plasminogen activator, tissue type)
- RPS27 (ribosomal protein S27)
- PHLDB2 (pleckstrin homology like domain family B member 2)
- RPL8 (ribosomal protein L8)
- NUCKS1 (nuclear casein kinase and cyclin dependent kinase substrate 1)
- EIF2S2 (eukaryotic translation initiation factor 2 subunit beta)
- KTN1 (kinectin 1)
- RPL37 (ribosomal protein L37)
- ALDH3A1 (aldehyde dehydrogenase 3 family member A1)
- DIAPH3 (diaphanous related formin 3)
- RPL35A (ribosomal protein L35a)
- RPL31 (ribosomal protein L31)
- PPDPF (pancreatic progenitor cell differentiation and proliferation factor)
- ARL6IP1 (ARL6 interacting reticulophagy regulator 1)
- ANLN (anillin, actin binding protein)
- IFI27 (interferon alpha inducible protein 27)
- S100A6 (S100 calcium binding protein A6)
- CYB5R3 (cytochrome b5 reductase 3)
- RPS14 (ribosomal protein S14)
- MARCKS (myristoylated alanine rich protein kinase C substrate)
- RPL11 (ribosomal protein L11)
- S100A11 (S100 calcium binding protein A11)
- RPS13 (ribosomal protein S13)
- ID1 (inhibitor of DNA binding 1)
- RPS29 (ribosomal protein S29)
- TPX2 (TPX2 microtubule nucleation factor)
- HSP90AA1 (heat shock protein 90 alpha family class A member 1)
- FOSL1 (FOS like 1, AP-1 transcription factor subunit)
- NRG1 (neuregulin 1)
- TIMP3 (TIMP metallopeptidase inhibitor 3)
- RPS27A (ribosomal protein S27a)
- GNAS (GNAS complex locus)
- RPL32 (ribosomal protein L32)
- RPS25 (ribosomal protein S25)
- RPL12 (ribosomal protein L12)
- SMC4 (structural maintenance of chromosomes 4)
- RPS3 (ribosomal protein S3)
- CNRIP1 (cannabinoid receptor interacting protein 1)
- RPL35 (ribosomal protein L35)
- YWHAB (tyrosine 3-monooxygenase/tryptophan 5-monooxygenase activation protein beta)
- RPL28 (ribosomal protein L28)
- SH3BGRL3 (SH3 domain binding glutamate rich protein like 3)
- LGALS1 (galectin 1)
- PFN1 (profilin 1)
- RACK1 (receptor for activated C kinase 1)
- COX4I1 (cytochrome c oxidase subunit 4I1)
- NEK7 (NIMA related kinase 7)
- RPL36 (ribosomal protein L36)
- PSMA7 (proteasome 20S subunit alpha 7)
- RPLP0 (ribosomal protein lateral stalk subunit P0)
- ACTG1 (actin gamma 1)
- RPL37A (ribosomal protein L37a)
- S100A2 (S100 calcium binding protein A2)
- ERC2 (ELKS/RAB6-interacting/CAST family member 2)
- TNS4 (tensin 4)
- HLA-A (major histocompatibility complex, class I, A)
- IGFBP4 (insulin like growth factor binding protein 4)
- TXNRD1 (thioredoxin reductase 1)
- ITSN1 (intersectin 1)
- SPINK5 (serine peptidase inhibitor Kazal type 5)
- RTN4 (reticulon 4)
- IGFBP6 (insulin like growth factor binding protein 6)
- WASF2 (WASP family member 2)
- RPS23 (ribosomal protein S23)
- UQCRB (ubiquinol-cytochrome c reductase binding protein)
- PKM (pyruvate kinase M1/2)
- RPS11 (ribosomal protein S11)
- RPL36A (ribosomal protein L36a)
- EGR1 (early growth response 1)
- SRSF11 (serine and arginine rich splicing factor 11)
- TPM4 (tropomyosin 4)
- SOX7 (SRY-box transcription factor 7)

Gene list: palbociclib_Hs 766T
palbociclib perturbation in Hs 766T cell line (Tahoe Therapeutics)
